# methylprednisolone 6741 rat GSE490 sample 3663

Organism: Rattus norvegicus
Source: Enrichr library Drug Perturbations from GEO
Set type: genes differentially expressed after treatment with a drug or compound
Resource: http://www.ncbi.nlm.nih.gov/geo/

Up-regulated or higher (237):
Ckmt2, Picalm, Mdh1, Arl4a, Ndufv2, Bmal1, Arnt, RT1-CE12, Tns1, Tef, Cd36, Psap, Tnnc2, Mgp, Tom1l2, Rps14, Cav1, Mt1a, Fntb, Gnas, Il4r, Rps3a, Alpl, mt-Nd1, Pcbp4,
Glul, H19, Serpina3n, Sgk1, Rplp0, Lgals3, Cpe, LOC100362543, Uqcrfs1, Ywhah, Psma6, Napa, Ivd, Nnt, Grb10, Acadm, Rps3, Ssr3, Fabp6, C1qb, Actc1, Pim3, Myl11, Capg, Hsp90b1,
Psme4, Btg2, Pecam1, Ucp3, Pik3cd, Tcap, Psme1, Zfp106, Ppp1cb, Ercc1, Pdk4, Lamc1, Actn2, Dusp1, Rt1-ec2, Auh, Ppp2r5a, Atp5f1b, Lyz2, Mybpc1, Pla1a, Paics, Svil, Dab2, Btg1,
Rpl6, Hbp1, Adm, Sult1a1, Fcgr2al1, Cfb, Rps12, Ptgir, C1r, Ifrd1, Prdm2, Grina, Serinc5, Znrf1, Trim63, Slc25a5, G3bp2, Sdcbp, Atp6v0c, Cebpd, Crispld2, Pfkfb4, Ctsl, Csnk2b, Mapk14,
Pygm, Itgb1, Hmox1, Txnip, Nr4a1, Uba52, Tufm, Slc3a2, Unc50, Errfi1, Ubb, Psme2, Tcp11l2, Cyp27a1, Gnpat, Plat, Ca3, Rps6, Il6r, Tsc22d1, Atp2a1, Rchy1, Slc37a4, Clec10a, Ube2g2,
Rpn2, Xdh, Tnni2, Pvalb, Eif4a2, RT1-CE16, Cebpb, Myh2, Nfkbia, Tpi1, Atp1a2, Got2, Cst3, Zfp36, Rheb, Trim54, Myh4, Gfm1, Gas6, Ndufs7, Slc25a4, Atp2a2, Sqstm1, Ece1, Eif4ebp1,
Myl1, Ccnl1, Cd14, Rpl22, Nphp1, Klf9, Rab11fip5, Fth1, Slc28a2, Tspo, Pdha1, Pxn, Aqp1, Angpt2, Aldh1a1, Spry1, Pabpc4, Dnajb5, Timp1, Klhdc3, Sod2, Ctss, Sdc4, Hibadh, Serpine1,
Clu, Ctsh, Got1, Map1lc3b, Myl3, Rhob, Col5a2, Pik3ip1, Lcn2, Spp1, Tnrc6b, Bcl2l1, Ppard, Plagl1, Atp5pf, Gnai2, Magt1, Pde4a, Mgst2, Sdha, Flot1, Ldha, Mt2, Anapc16, Nucb1,
Idh2, Amd1, Pttg1ip, Ucp2, Arfgap2, Cxcl1, Wipf3, Fcgr2b, Fmo1, Lox, Litaf, Rpl17, Schip1, Agtpbp1, Ndufv3, B2m, Eno1, Ubc, Ifitm3, Cd38, Ddx3x, Vegfa, Ldb3, Cd36l1, Pdlim1,
Ptpn1, Pgam1, Mdh2, Junb, Synj2, Ccng1, Igfbp3, Lyve1, Rab11fip3, Pkm, Mafk, Nupr1

Down-regulated or lower (362):
Acaa2, Acadl, Acta1, Acta2, Actb, Actg1, Ak1, Akr1a1, Akr1b1, Ampd1, Ankrd1, Anxa2, Anxa5, Ap2m1, Apoe, Aprt, Arf1, Asb2, Atn1, Atp1b1, Atp1b3, Atp5f1d, Atp5mc2, Atp5pb, Atp5pd,
Atp5po, Bhlhe40, Bhlhe41, Bin1, Cacna1s, Cacng1, Calm1, Calm2, Calm3, Calr, Cap2, Capn3, Capza2, Casq1, Cbfb, Ccnd2, Ccnd3, Cd24, Cd48, Cd59b, Cd63, Cd74, Cd81, Cdc42, Cdc42ep3,
Cdk4, Chrna1, Ckm, Clcn1, Cltc, Cnbp, Col1a1, Cox4i1, Cox5a, Cox6a1, Cox7a2, Cox7b, Cox8a, Cox8b, Coxfa4, Cpa1, Cpt1b, Crip2, Crp, Cryab, Csde1, Csrp1, Csrp3, Ctdsp1, Cuta,
Cxcl14, Cxxc5, Cyb5r1, Cyb5r3, Cyc1, Cycs, Dact2, Dapk2, Dbp, Ddit3, Decr1, Des, Dnaja1, Dnm1, Dtd1, Dynll1, Dynlrb1, Eef1a2, Efna1, Egln3, Egr1, Eif4g2, Elob, Eloc, Emp1,
Eno3, Etfdh, F2r, Fau, Fbp2, Fkbp1a, Flnc, Ftl1, Fxyd1, G0s2, Gabarap, Gja4, Gnb2, Gng11, Gpd1, Gpx1, Gpx4, Gstk1, Gstp1, H1f0, H2az1, HBA1, Hbb-b1, Hdac2,
Hmgb1-ps33, Hnrnpa3, Hnrnpk, Hprt1, Hsf1, Hsp90ab1, Hspa1a, Hspa8, Hspa9, Hspb2, Hspb6, Hspd1, Id3, Idh1, Igf2, Impa1, Irs1, Itm2b, Jph2, Jun, Jup, Kcnc4, Kcnj11, Kcnj8, Klf4,
Klhl41, Lamtor1, Ldhb, Lgals1, Lmna, Hbbl1, LOC100361259, LOC100362049, LOC100362110, LOC100363434, LOC100364212, Rpl19l4, LOC100366233, LOC257642, Micos13, LOC361942, LOC499355, Rnf130, Ndufs6, H2az2, LOC687048, LOC688090, Rpl32l3, Cox6b1, Stmp1,
Rpl23a-ps20, Loxl1, Ltbp1, Mapk12, Mapk3, Mapk6, Marcks, Mdfic, Meox2, Mgll, Mgst3, Mllt3, Mmp14, Morf4l2, Mpc1, Mrpl23, mt-Atp6, mt-Co2, mt-Co3, mt-Cytb, mt-Nd2, mt-Nd4, mt-Nd5, Myadm, Mybph,
Myl12a, Myl12b, Myl2, Myl4, Myl6b, Myoc, Myod1, Myog, Naca, Nckap1, Ndufa3, Ndufa5, Ndufa6, Ndufb2, Ndufb3, Ndufb4, Ndufb6, Ndufb8, Ndufb9, Ndufs4, Ndufs5, Ndufs8, Nedd4, Nedd8, Neu2,
Nexn, Nme2, Nol3, Nr1d1, Nr1d2, Nrarp, Nrp1, Nudt4, Oaz1, Orai1, P2ry2, Park7, Pcolce, Pdlim3, Pdlim4, Pdp1, Pea15, Pebp1, Pf4, Pfkm, Pfn1, Pgk1, Pgm1, Pkia, Plpp1,
Pmepa1, PMF31, Pnrc2, Pomp, Ppia, Ppif, Ppp1ca, Ppp1cc, Ppp2r1a, Prdx2, Prkar1a, Prnp, Psma3, Psmb2, Psmb3, Psmb4, Psmb5, Psmc1, Psmc2, Psmc3, Psmc5, Psmd13, Psmd2, Ptma, Ptms,
Ptp4a1, Ptp4a2, Ptpn3, Qdpr, Rack1, Raf1, Rbbp7, RGD1562409, Rpl12l2, Rnpep, Rpl11, Rpl13a, Rpl19, Rpl26, Rpl27, Rpl28, Rpl29, Rpl37, Rpl39, Rpl3l, Rpl4, Rplp2, Rps10, Rps15, Rps17,
Rps18, Rps19, Rps2, Rps25, Rps26, Rps27l, Rps7, Rpsa, Rrad, Runx1, S100a4, Scarb1, Scd, Scn1b, Sdc2, Selenow, Serbp1, Serinc1, Serpinh1, Sfxn3, Sirt2, Slc16a1, Slc16a3, Slc25a20, Snn,
Snrnp70, Snrpb, Sod1, Srebf1, Stat5b, Tecr, Tfrc, Tgfb1, Timm17a, Timm23, Tjp1, Tle1, Tma7, Tmem59, Tmod1, Tmsb10, Tmsb4x, Tnks2, Tnnt3, Tomm20, Tpt1, Trim8, Tspan3, Tuba1a, Tuba1b,
Tuba1c, Tuba4a, Tubb5, Uaca, Ube2g1, Uqcrc2, Vdac1, Vezf1, Vim, Ybx3, Ywhag, Zfand6, Zfp36l1

Study: GSE490
